Organism: Homo sapiens
Source: KnockTF
Method: differential expression after knockdown or knockout of a transcription factor or cofactor; direction is not given

Most changed genes, in the source's order (500):
LOC643733, PKHD1L1, GSTM5, DPYSL5, MYL11, ARNT2, ZNF462, ATP6V1G2, NSG2, C16orf89, GRIA3, EFCAB5, CD209, B3GAT1, TFEC, APOA2, PHEX, EBI3, INPP4B, ESR1, USH2A, SOX7, PTCRA, PARVG, BMP7,
COL16A1, EFEMP1, LRRC4, CORIN, ZBTB7C, CTRC, TRIM31, S100A2, MRO, LOC100130950, SLC12A3, LRP2, PTGFR, ABCA9, PLA2G2A, SYCP3, BNC2, EGFR, GCKR, CD244, ALLC, KIAA0319, CHRNA3, UBASH3B, NOS1,
ARSI, RET, LOC339803, GRAMD1B, MYCBPAP, CYP4F2, SLC6A4, BCL11A, PAX5, FOXN1, BCL2A1, PTPN13, DNAI2, LRRC19, C2orf72, SYT8, PROM2, SPACA3, KCNQ2, SCHIP1, NTNG1, NAALADL2, FRY, EPHA8, THBS4,
DCLK1, PSORS1C1, CLSTN2, DENND2D, PRTG, MAFB, CCN6, SLC13A5, CD180, RSPH10B, JCAD, TTC16, HLA-DRB1, ELAVL3, PROC, SPOCK1, LIN7A, DPYSL3, EDN2, EPB41L4A, ARHGEF4, EPS8, PRSS1, ZBTB20, ATP2C2,
FREM2, DIP2C, C10orf105, RAET1K, COL21A1, OR6M1, COL1A2, CPZ, IL1RN, SLC1A2, SLC1A7, EFNA5, GCNT1, ELSPBP1, GPR142, MAEL, CD300A, NXNL2, C1orf21, GSDMA, NRP1, EVC, OLFML3, SLC22A8, CACNA1C,
CADM1, DCAF8L1, LOC283332, PCDH20, RDH8, CLEC4A, PSD3, TEX12, FCER2, BOLL, NPM2, WFIKKN2, FOLH1, COL20A1, FAM180A, CRIP1, MIR17HG, CACNG7, ERMN, CHADL, MATN2, HECW2, APOA4, KLF12, RORC,
LGI2, INAVA, ANGPTL7, GABRD, XKR9, MSH4, PRDM6, AQP2, SAG, KCNJ10, SLC5A9, LDB2, IGDCC3, EPS8L3, AMBN, TG, GPR61, SIGLEC5, GPX7, CD36, HTR7, ADAM28, ISM2, UNC80, NLRP3,
GPR137B, SLCO5A1, FMN2, ALCAM, HAL, DPEP1, EPHA1, CHI3L2, ATP8B4, CAMK2B, ABCG2, NRXN3, LMO3, SIRPB1, ANGPTL1, TSPAN1, TNS3, SYT2, GRIP2, MAGED4, CHST15, EYS, OR1D5, FCGR1A, PPIAL4F,
ELOVL6, STK32A, PSG3, LINC03040, TBX3, CYP17A1, CAPN8, HPYR1, CATSPER1, CSH2, SGCB, TMIGD2, PCOLCE2, NRCAM, MUC4, TREM1, GAS7, GRIN2A, KCNMB2, UNC5B, DIRAS3, PGC, CHRNA1, CCL5, LRRTM1,
IL1B, GLOD5, MAF, HBB, SPEM2, LZTS1, BTN1A1, TMEM132B, DPYSL4, LY6H, TNFSF15, LINC01816, OSBPL1A, TRIM39-RPP21, C16orf90, SCG2, ALPK3, BACE2, ZFP28, RARRES2, LOX, STEAP4, B3GALT2, LRTM2, ONECUT1,
WBP2NL, ABCC6P1, RAMP1, MUC5B, TSHZ3, TRPV5, SCNN1G, THBS2, BNIP5, HGFAC, LRMDA, PIWIL3, TNNC2, PDE1A, KMO, BARX2, NECAB2, CYP4X1, CD3E, MGP, IGFBP5, PRR5L, EPN3, MTUS2, LAIR1,
CD200R1, GJA4, OLFML1, FAM3B, ASB2, DLX6, IMPG1, PLEKHG1, CDK15, LPAR6, BEST4, VWA3B, UMODL1, JAKMIP3, COL25A1, PCDHGB7, SHBG, ARSD, SP140, NAV3, ZNF382, SPAG8, ETV7, POU3F2, ZMYND12,
PDE4D, HMCN1, CD300C, LOC284344, FHOD3, PRPS1L1, B3GNT6, TYROBP, SLC9A9, TCL6, FCRLA, PACRG, NPC1L1, TMEM119, LRRC2, MLLT3, RYR2, KAAG1, A2ML1, PCDH7, MRGPRG, ITGBL1, CDKL1, RFX4, DPP6,
FLI1, GRIK3, CD34, KBTBD11, SRL, SLC35F1, TMEM26, GAS2L2, TF, FCGR2B, ARHGEF10L, CREB3L3, ARPP21, KCNQ1, CNGA4, BARX1, GADD45B, KLK4, RBMS3, ACTL9, LY96, EPHA3, ZNF532, SMC1B, TMPRSS11E,
SRPX2, LHX3, PSG8, PLAC8, NLGN4X, TUBA3E, HK3, KCNJ9, KCNJ3, SLC6A20, IL3, SOAT2, SIGLEC7, NPAS2, PCSK1, CATSPERE, HEPHL1, DMBT1, PLA2G2C, SHD, SIGLEC6, SLC6A12, NUAK1, SPP1, ARMC9,
SACK1E, PSG9, CNR1, FBN3, PGBD3, MEGF11, EGFLAM, KCNG1, CXCR4, LEFTY1, SELPLG, CELSR1, TOX2, GASK1B, PODN, ZNF829, TP63, ANGPT2, LILRA6, FAP, MPZL2, AK7, NOD2, OR2B2, IL13,
HAP1, MTNR1A, IL17C, FAM20C, PLA2G3, TMEM108, PARM1, PCNX2, SLC6A19, PLEKHA6, TNFRSF14, LST1, CYP19A1, FHL1, DUSP2, FRG2B, HEATR4, COL5A1, MAP4K1, LY6G6C, NEK11, LIX1, KLHDC7A, SOX13, SPRR2D,
PRSS2, SYT11, FRMPD1, TRPM5, SLC15A1, KIR3DX1, GBP1, RARRES1, KDR, MCHR1, HOOK1, SLC19A3, ANGPTL2, PAQR5, ADAMTS18, GREB1L, SLC47A1, VLDLR, ZNF618, CHRNB2, VCAM1, FAT3, THSD4, NKAPL, KRT222,
ANKRD36BP2, KLK15, KCNQ5, GFAP, ALPK2, GIMAP1, NKG7, RAPH1, GALNT14, WDR64, SP7, TMEM176A, CTSE, MFNG, UPP1, ASB9, NTN1, PLCB4, LBP, BICDL2, KLK5, NLRC3, IGSF22, FSIP2, CD44,
KIF26B, ATXN1, ENPP2, CADPS, PLAAT5, OR4D9, FLJ21408, CD74, ROBO1, RASD2, PAX3, STEAP2, COLEC12, CYP4A22, ALK, OR10K1, RAX2, CD300LB, ECT2L, MYCNOS, C22orf23, AHNAK2, PDGFRB, OSCP1, PMEPA1

Perturbed factor: NRF1 (DataSet_02_62)
